Silenced gene: GPM6B
Species: Homo sapiens
Database: CM4AI KOLF21J CRISPRi Gene Perturbation Atlas, Harmonizome

Up-regulated genes (248):
DNAAF8 PSORS1C2 SLC38A3 CMC4 ZFP57 LRRC63 APBB1IP EQTN PMEPA1 ARHGAP17 PTH2 HTR6 NAA35 REN IFIT1B TMEM235 ZEB2 NME4 KRTAP13-4 DNAJC4 CACNG3 MX1 ARL5C CDH26 HSPB9
OR52H1 LOC124903317 OPCML NXPE1 ADAD2 PITX1 ICAM2 CFAP58 TMEM14B SHISA8 INTS13 CCDC89 TWIST1 CYP26B1 MYF6 HSD17B8 LAIR1 ENTPD2 KCNK9 SH2D5 PCDHGB1 MAGEA12 F2RL3 SC5D TSPAN16
BSX CELF6 C9orf152 DERA CLEC1A IZUMO3 TFF2 SAMD15 GBA3 CORO1C ADGRE3 ITPRID1 MMRN2 FNDC11 DHX38 RWDD4 CIMIP1 DMBX1 OPTN ENPP7 SNRPE UNC119B PPFIA4 CHADL OLIG1
UBE2L5 REP15 TMEM121 VWC2L P2RY6 STAP1 RHPN2 OOSP1 GTSF1 PRSS38 TMEM86B CHAT APOL3 TRIM60 FBXO39 A3GALT2 PNPLA1 TEKT5 PROZ SLITRK6 PAX2 SHISA7 NUTM2A SLC35D3 TOMM20L
TRNP1 ADTRP C1QTNF2 FAM81B TDRD1 IL36G SERPINA5 PCDHB8 PDSS2 OR2F1 SRARP BIN2 ZNF514 C15orf62 FOSB CES2 DNAJB13 SSC5D DNAJC18 POU5F1B NFE2 SUGP1 COLEC10 NOTUM TGM1
RASAL1 CHST8 FGL2 HRH4 GPR75 TRPC7 WEE2 KCNF1 SMIM19 CNMD BFSP2 CELA3B ZNF467 TRPA1 CNR2 OR10A2 PTGS1 ZNF573 FAM221B KLF4 COL9A2 COMMD4 DCDC2 PANK1 FUT3
MPZL3 SPDEF DDX43 FOXA1 TTLL9 EBI3 TCP11 HTRA4 APBA1 PRKCH MYH13 FEZF2 GRM6 MMGT1 RDH16 SLC6A4 HEPHL1 FLI1 ACYP1 PRDM13 OLIG3 GP5 HK3 CT55 TAAR9
IL22RA1 CRYBB3 LPO TPR TAF12 PTGER1 HSD17B13 LEF1 SPINK2 MEIG1 TRPV5 PCDHGA9 KCNE1 TMEM231 CLEC4D MEP1B EPDR1 TMEM82 BAIAP3 GTF2E1 ERAP2 CCNB3 MMP20 RTP3 C1orf185
H1-8 SOX18 MYPN AWAT2 NOD1 NDP UGCG B3GALT2 CCDC25 H4C15 CPLX4 GTPBP8 PTGFR MAPK7 TMEM229B CAMK2A THPO OTOR SREK1 SPATA31H1 MORF4L1 TMEM236 ZMAT1 FTL DDTL
TVP23C EBF2 SERPINB12 PTGDR PCK1 OPRL1 METTL1 LURAP1L LOC124906892 WWOX CD274 ALKAL1 WNT16 ATP13A5 RUNX3 SCNN1D CEACAM20 VXN LORICRIN MTNR1B FNDC3B HPGDS CXorf58
